Organism: Homo sapiens
Source: Harmonizome dataset NIBR DRUG-seq U2OS MoA Box Gene Expression Profiles
Set type: drug perturbation
Association: gene-drug perturbation associations by differential expression of gene following drug perturbation
Measurement: gene expression by RNA-seq

Increased expression (1):
VAPA

Gene list: AE-84-YK54_1uM
Dose=1uM (Novartis)
